# CPC006 HCC515 24H-ct-200783-10.0

Organism: Homo sapiens
Source: Enrichr library LINCS L1000 Chem Pert
Set type: genes differentially expressed after treatment with a drug or compound
Resource: https://clue.io/

Up-regulated or higher (59):
AASS, ACAN, ACBD3, ALDOB, ANKRD12, ANP32A, BAP1, BIN1, CALU, CAPG, CCND2, CD81, CDHR1, CHAC1, CLN3, CLN5, CYLD, DBI, DDX31, DICER1, EI24, ENDOU, EP300, EPHA3, FSD1,
FUT1, HNRNPH2, HSPH1, INF2, IREB2, ITGB1BP1, ITGB3, KATNA1, LETM1, LMO4, LOX, LPGAT1, MAP3K3, MAP4K5, MELK, MIS18A, MLNR, NOX4, OAT, ODR4, PHGDH, PMAIP1, POGLUT2, PPP1R14B, PRNP,
PTK2B, PTPN21, SH3BP5, SMC1A, SRCAP, SYNGR3, TLL2, UBQLN2, XK

Down-regulated or lower (60):
CCZ1, CES2, CTNNA1, DLK2, WDR83OS, FUT9, AKTIP, ETF1, PLSCR1, WIPF2, LINC00574, ARHGAP35, ID2, ALDH6A1, TACC2, TOR1A, FDPS, CD82, BECN1, PHKB, ERBB2, COPE, PPIA, ARHGAP33, BCLAF1,
EPRS1, UFM1, COPB2, IGFBP2, ATF4, ASMT, COL10A1, NRP1, ADAR, BAHD1, CCDC88A, ILRUN, CPNE3, CHST7, IHH, CDC14A, TRAM2, C6orf47, CLPP, AQP5, PIGB, CHL1, CDKN2D, NAV2, GM2A,
CR2, CMPK1, ACSBG1, EN1, CHRNA4, CYP2A6, AKT1, TNFRSF21, FPR1, PPFIBP2
